CPC001 PC3 24H-ub 165 fumarate-10.0
Homo sapiens, Enrichr library LINCS L1000 Chem Pert

Set type: genes differentially expressed after treatment with a drug or compound
Resource: https://clue.io/

Up-regulated or higher (2):
- CAPZA2 (capping actin protein of muscle Z-line subunit alpha 2)
- TIMM9 (translocase of inner mitochondrial membrane 9)

Down-regulated or lower (10):
ALX3, ZNF821, CAT, COL4A3, DICER1, C10orf95, PTPRC, CTTN, APBB2, ADK
